# Ginkgolic Acid NOTCH1 30uM-72hrs GSE61727

Organism: Homo sapiens
Source: Enrichr library RNA-Seq Disease Gene and Drug Signatures from GEO
Set type: genes differentially expressed between conditions of a GEO RNA-seq study
Resource: http://www.ncbi.nlm.nih.gov/geo/

Up-regulated or higher (498):
AC013461, ACADVL, ACBD3, ACSL3, ACSL4, ACTB, ACTG1, ACTN4, AHCYL1, AHNAK, AKAP12, AKR1C2, ALCAM, ALDOA, ANLN, ANXA1, ANXA2, ANXA5, AP000769, AP2B1, AP2M1, APLP2, APP, ARCN1, ARF1,
ARL6IP1, ARPC3, ASCC3, ASPH, ASPM, ATAD1, ATF4, ATP5F1A, ATP5F1B, ATP6V1A, AURKA, AVPI1, AZIN1, B2M, BHLHE40, BSG, BTF3, BUB1, CALM2, CALR, CALU, CAND1, CANX, CAPN2, CAPRIN1,
CAST, CBX4, CCNA2, CCNB1, CCNG1, CCNI, CCNL1, CCT4, CCT6A, CCT7, CCT8, CD46, CD55, CDK1, CDKN1A, CDKN1B, CEBPB, CEBPD, CENPE, CENPF, CEP170, CEP350, CEP55, CEP57, CH507-42P11,
CHD2, CHD4, CKAP2, CKAP5, CLIC1, CLIC4, CLK1, CLTC, CNBP, COPB1, CPD, CSDE1, CSE1L, CSNK1A1, CSNK2A1, CTB-63M22, CTNNA1, CTNNAL1, CYC1, CYP51A1, DDIT3, DDIT4, DEK, DEPDC1, DESI2,
DLGAP5, DNAJB1, DNAJB9, DNAJC3, DSG2, DSG3, DSP, DST, DSTN, DUSP1, DYNC1H1, EEF1A1, EEF1B2, EEF1D, EEF1G, EEF2, EIF1, EIF2S2, EIF3CL, EIF3H, EIF4A1, EIF4A2, EIF4H, ELF3, EMP1,
ENAH, ENO1, EPCAM, EPRS1, ETFA, ETS2, F11R, FAT2, FBXO32, FDFT1, FH, FLII, FLNA, FLNB, FTH1, FTL, FUBP1, FXR1, GABARAPL1, GADD45A, GAPDH, GARS1, GDF15, GDI2, GFPT1,
GGNBP2, GNAI3, GNAS, GOLGA4, GPX1, GSTP1, H1-2, H1-4, H2AC18, H2AC19, H2AZ1, H2BC18, H2BC21, H2BC4, H2BC5, H3-3B, HADHA, HDGF, HDLBP, HECTD1, HERPUD1, HES1, HEXB, HIF1A, HK1,
HLA-A, HLA-E, HMGA1, HMGB1, HMGB2, HMGCS1, HMGN2, HMMR, HNRNPA1, HNRNPA2B1, HNRNPC, HNRNPDL, HSP90AA1, HSP90AB1, HSP90B1, HSPA13, HSPA1A, HSPA1B, HSPA4, HSPA4L, HSPA5, HSPA8, HSPD1, IARS1, IARS2,
ID1, IDH1, IDI1, IFRD1, ILF2, INSIG1, INTS13, INTS6, IPO5, IQGAP1, IRF2BP2, IRF6, ITGB1, JAK1, KARS1, KCMF1, KDM5B, KIF11, KIF14, KIF20A, KIF2C, KIF5B, KLF6, KLF9, KLHL24,
KPNA2, KPNB1, KRT16, KRT17, KRT18, KRT6A, KRT7, KRT8, KRT81, KTN1, LAMA3, LAMB1, LAMB3, LAMC1, LAMC2, LARS1, LDHA, LDHB, LDLR, LGALS1, LMAN1, LMNA, LRBA, LRPPRC, LTA4H,
LTAP1, MACF1, MAP4K4, MAPK9, MATR3, MBNL1, MBNL2, MBOAT2, MCL1, ME2, MKI67, MMP14, MSMO1, MT-CO1, MT-CO2, MT1E, MT2A, MTHFD2, MTIF2, MYH9, MYL12B, MYOF, NACA, NAMPT, NCAPD2,
NCAPG, NCKAP1, NEK2, NFE2L2, NFKBIA, NIPBL, NME2, NPM1, NQO1, NRSN1, NUCKS1, NUFIP2, NUPR1, NUSAP1, OPA1, OXR1, P4HA1, PABPC1, PCM1, PCSK5, PDE4D, PDIA3, PDIA6, PDK4, PDS5A,
PFKP, PHF3, PHIP, PIM3, PJA2, PLAU, PLS3, PMAIP1, PNISR, PNRC1, PPA1, PPIA, PPP1CB, PPP1CC, PPP1R12A, PPP1R15A, PPP1R15B, PRC1, PRDX1, PRDX6, PRKAR1A, PRKDC, PRNP, PRPF8, PRRC2C,
PSMA6, PTGES3, PTMA, PTP4A1, PTTG1, PYGB, RABGGTB, RACK1, RAD21, RAD23B, RAD50, RBM39, RBMX, RFC1, RHOA, RND3, RP11-572P18, RPL10, RPL10A, RPL11, RPL12, RPL13, RPL14, RPL15, RPL17,
RPL18A, RPL19, RPL21, RPL23, RPL24, RPL27A, RPL29, RPL3, RPL32, RPL35, RPL35A, RPL36, RPL36A, RPL4, RPL41, RPL7A, RPL8, RPL9, RPL9P8, RPLP0, RPLP1, RPLP2, RPS10, RPS11, RPS12,
RPS17, RPS18, RPS19, RPS2, RPS20, RPS23, RPS27A, RPS3, RPS3A, RPS6, RPS7, RPS8, RPS9, RPSA, RRM1, RRM2B, RSRC2, RUMY3, S100A14, S100A2, S100A6, SARS1, SAT1, SCARB2, SCD,
SDCBP, SEC23A, SEC31A, SERINC1, SERPINB5, SERPINE1, SET, SF3B1, SF3B2, SHMT2, SLC20A1, SLC25A5, SLC30A1, SLC39A1, SLC3A2, SLC7A11, SMC3, SMC4, SMS, SNX5, SP1, SPAG5, SPTAN1, SPTBN1, SQLE,
SQSTM1, SRP9, SRRM2, SRSF4, SSR3, SSRP1, STAG2, STK17A, STMN1, STOM, STT3A, STT3B, SUCLG2, SYNE2, TAF1D, TARS1, TCEA1, TCP1, TGFBI, TGIF1, TIPARP, TIPRL, TKT, TM4SF1, TM7SF3,
TMBIM6, TMED10, TMEM123, TMSB10, TNPO1, TOMM20, TOP2A, TPR, TPT1, TPX2, TRAP1, TRIM16, TRIP12, TRMT112, TSC22D3, TTK, TUBA1B, TUBB, TXN, TXNIP, TXNRD1, UBA52, UBB, UBQLN1, UBR5,
UQCRC2, USO1, USP24, VAPA, VDAC1, VDAC2, VEGFA, VIM, VMP1, WDR26, XBP1, XPOT, XRCC5, XRCC6, YARS1, YBX1, YOD1, YPEL5, YWHAE, YWHAZ, ZBTB10, ZBTB43, ZNF354B

Down-regulated or lower (497):
ABCC9, ABCF1, ABCF2, ABHD5, AC009299, AC010970, ACADM, ACADSB, ACSL1, ACSL5, ADAM17, ADAMTSL3, ADGRA3, ADGRF1, AGGF1, AGPAT5, AHNAK2, AHSA1, AJUBA, ALS2CL, AMD1, ANKLE2, ANXA8, ANXA8L1, APMAP,
ARID4B, ARIH2, ARL5A, ARPC5, ARRDC3, ASS1, ASTN2, ATL3, ATMIN, ATXN3, ATXN7L3B, AZGP1, BAG5, BBOX1, BCCIP, BCLAF1, BID, BIRC3, BLOC1S6, BMS1, BNIP2, BPNT1, BRD9, BRI3BP, C11orf58,
C1orf116, C1orf74, C1R, C1S, C3, CA12, CAAP1, CALCOCO1, CAVIN1, CAVIN2, CCDC125, CCDC47, CCDC90B, CCL28, CCND1, CCND2, CCNL2, CCNY, CCT3, CDC42SE2, CDK6, CENPB, CERK, CFAP54, CFB,
CFLAR, CHCHD7, CHD3, CKMT1A, CMPK1, CNDP2, CNOT12, COA7, COG2, COL17A1, CREG1, CRIM1, CRK, CSTA, CTBP2, CTR9, CTSS, CTTN, CUL4A, CYBRD1, CYCS, CYLD, CYSLTR1, DCAF6, DDX17,
DDX18, DDX23, DDX3X, DDX42, DDX46, DDX5, DDX52, DENND6A, DHCR24, DHX9, DKC1, DLD, DNAJA1, DNAJC14, DNAJC5, DNER, DNTTIP2, DUXAP9, DYNC1LI2, DYNLL1, EBNA1BP2, EDF1, EGLN1, EHF, EID1,
EIF1AX, EIF2S3, EIF3A, EIF3B, EIF4A3, EIF4B, EIF5, ELOA, ELP1, EPB41L4A, EPPK1, ERGIC2, ESF1, ESRRA, EXOSC2, EXOSC6, EZR, FADS3, FAM168B, FAM228B, FAM241A, FAM32A, FASTKD2, FBXO9, FBXW2,
FGFR3, FKBP5, FRAT2, FRK, FSIP2, FTO, FXYD3, FZD6, G3BP1, GFM1, GLOD4, GLUL, GMFB, GNG10, GNPNAT1, GOLGA3, GOLGA8A, GOLGA8B, GOLIM4, GOPC, GPAM, GPATCH4, GRPEL1, GTF2I, GTPBP4,
HACD2, HERC2P9, HES2, HHLA1, HLA-DQA1, HMGN3, HNRNPAB, HNRNPH2, HNRNPM, HNRNPU, HSPA9, HTN1, IFI16, IFIT5, IFNGR1, IFT54, IKBKB, IKBKE, IL20RB, IL6ST, IREB2, IRGQ, ITGB8, ITPRIPL2, IWS1,
KIAA1143, KIAA1328, KNOP1, KPNA5, KRI1, KRR1, KRT15, KRT5, LETM1, LGR4, LIMK2, LPCAT1, LRRK1, LTF, LTV1, LUC7L3, LYRM7, MAB21L3, MACC1, MAK16, MAN1A2, MARCKS, MAVS, METTL8, MFSD1,
MIPOL1, MME, MORC4, MRFAP1L1, MRPS17, MSI2, MT-ATP6, MT-ATP8, MT-CYB, MT-ND1, MT-ND2, MT-ND3, MT-ND5, MT-ND6, MTATP6P1, MTERF4, MTRFR, MTRNR2L1, MTRNR2L10, MTRNR2L11, MTRNR2L4, MTRNR2L6, MTRNR2L8, MUC1, MUC12,
MVP, NABP1, NBL1, NBPF9, NCBP2, NDRG1, NEBL, NEDD4, NEMF, NIFK, NIP7, NKAPD1, NOL11, NOLC1, NOM1, NOP14, NOP56, NOP58, NOPCHAP1, NPM1P27, NSUN2, NT5C2, NUCLEOLIN, NUDT19, ODC1,
ODF2L, OGFRL1, OPTN, ORC4, OSBPL5, OXSR1, PACRGL, PAFAH1B1, PAFAH1B2, PAK1IP1, PARP15, PDCD11, PDCD4, PEAK1, PES1, PEX5, PHAX, PIK3C3, PIK3R1, PLAT, PLCG2, PLK2, PLOD2, POFUT1, POGK,
POGLUT1, POLR1B, POLR1F, POLR1G, POLR2B, PON2, POP1, PPL, PPP5C, PPP6R3, PRKX, PRP4K, PRPF3, PRPF4, PRR14L, PRXL2A, PSMA5, PSMB8, PSME1, PSME2, PTP4A2, PUS7, PUS7L, QTRT2, RAB21,
RAN, RANBP2, RASEF, RBM15B, RBM3, RBM5, REXO1L1P, RIMBP3, RIN2, RIOX2, RIPK4, RNF144B, RNF145, RNF152, ROCK1P1, ROCK2, ROS1, RP11-10O17, RP11-371A22, RPAP2, RPL17-C18orf32, RPL22, RPL23A, RPL23AP42, RPL27,
RPL34, RPL36A-HNRNPH2, RPL37, RPL37A, RPL38, RPL5, RPL7, RPL7L1, RPP14, RPS14, RPS15A, RPS25, RPS6KB1, RRP1, RRP15, RRP1B, S100A8, S100A9, SAA1, SAA2, SACS, SAMD9, SCD5, SCO1, SCPEP1,
SDC1, SELENOP, SERPINA3, SETD7, SFPQ, SFT2D2, SGK1, SH3BP5L, SHLD2, SIAE, SKINT1L, SLC16A7, SLC25A32, SLC38A1, SLC39A6, SLC39A8, SLC43A2, SMARCAD1, SNCAIP, SOD2, SPCS3, SPG7, SPINK9, SRSF1, SRSF5,
SRSF6, STARD7, STAT6, SUDS3, SULT1B1, SUPT16H, SURF6, SVIL, SYNCRIP, SYNJ2BP, TAF4B, TAPBP, TARS3, TASOR, TBC1D8B, TFAM, TFB2M, TFPI, TFRC, TGM1, TGS1, THAP12, THUMPD1, TIMP3, TM9SF2,
TMEM165, TMEM182, TMEM184C, TMEM212, TMEM248, TMEM33, TMEM43, TMEM45A, TMT1A, TMX1, TNFAIP2, TNFRSF10D, TNFSF10, TOR1AIP2, TRIM22, TRIM44, TRIM56, TRMT10C, TRNP1, TRPM7, TRUB2, TSNAX, TSPAN3, TSPYL1, TSR1,
TUBB6, TWNK, TXLNG, TYMP, U2SURP, UBE3C, UBTF, UGCG, UGT8, UHMK1, UMPS, UQCRH, USP33, UTP11, UTP14A, UTP14C, UTP23, UTP3, VKORC1L1, VMA21, VNN1, WAPL, WASHC2C, WASHC4, WDPCP,
WDR1, WDR3, WDR36, WDR43, WDR74, WWC1, YWHAB, ZC3H12C, ZKSCAN1, ZMAT2, ZMPSTE24, ZNF121, ZNF146, ZNF252P, ZNF268, ZNF33B, ZNF37A, ZNF37BP, ZNF445, ZNF480, ZNF544, ZNFX1

Study: GSE61727
